IBC 293
Homo sapiens, Harmonizome dataset DeepCoverMOA Drug Mechanisms of Action

Link: https://pubchem.ncbi.nlm.nih.gov/compound/2736690
Set type: drug perturbation
Association: gene-small molecule associations by differential expression of gene following small molecule perturbation
Measurement: protein expression by mass spectrometry

High expression (99):
TRIM29, COL1A1, CDKN1A, HMOX1, RINL, GDF15, SLC16A6, ZFP36, TP53I3, C6orf141, TTC17, TP53, TMC5, CCND1, AEN, ZBTB7B, CDKN3, FAS, KMT2B, BRSK2, TRNP1, THAP9, SIRT7, TCAIM, RAB12,
MTFMT, RBMS1, RUSC2, ABCB4, DKK1, MDM2, NR1D2, TDG, RIOK3, PBX3, PRKX, BMP8A, CAPN5, FDXR, PEX16, DUSP5, AHNAK2, FSD1L, ZNF354B, CCNE1, ZNF564, SMOX, DOHH, RASAL1, ZNF624,
CNTN1, EPS8L2, PTGES, KLF2, SRXN1, DES, BHLHA15, RHBDF1, PARD6G, NQO1, SERPINB5, BAX, LZTR1, CUL7, TRAF4, CASP9, BCLAF3, ARHGEF28, GCLC, LYST, ZMAT3, CROCC2, FBXO22, VAV2, CCNT2,
MYO15B, ABCB6, HSPA4L, TGFB1, NACC2, EPPK1, PLCD3, TAP1, PUM2, RGPD2, CERS4, ARSD, IGFBP3, WDR74, TMEM63B, SYTL2, RIOX1, APOB, GPCPD1, DOLK, FRS2, AGTPBP1, RARG, CDC42EP2

Low expression (100):
RIBC2 SLC35A5 AUNIP R3HDM4 CDC6 PTTG1 LRP11 ZNF100 CDC20 PCSK9 PCLAF C9orf40 ESCO2 CKAP2L DEPDC1 CMPK2 CCNA2 GMNN EXO1 ABHD13 SGO1 GPSM2 ARHGAP11A FBXO5 SGO2
BUB1 PIMREG AURKA PHF19 CLSPN RGS3 CCNB1 MYBL2 SOX6 CCHCR1 CDKN1C CDC25C FOXM1 CDCA8 DTL DERPC KIF18B MT2A SYTL3 CENPF CDCA2 SUV39H1 ANLN CCNB2 MASTL
TK1 KIF22 UBE2C RRM2 PLK1 TPX2 CCSAP CDCA7 KIFC1 MCM10 MIS18BP1 C5orf34 NUSAP1 ATAD5 RAD51AP1 GAS2L3 KIF2C MPHOSPH9 HSP90AB4P BRCA1 NFE2L1 GRHL1 NET1 CDC25B PRC1
E2F8 GTSE1 WEE1 LRRC45 FITM2 CEP55 CCNE2 DIAPH3 DLGAP5 KLK6 RAD54B ATXN1 CDCA5 ECT2 BOD1 TMEM51 SKA3 ETAA1 AASDH INCENP AASS CEP152 CDC7 HSP90AB3P KMT5A
